Organism: Homo sapiens
Source: CM4AI KOLF21J CRISPRi Gene Perturbation Atlas, Harmonizome

Up-regulated genes (228):
ITGB3, KLRF1, POTEI, ITGAM, RNF214, CCDC154, NRAP, PER1, BIN2, C22orf42, ZAR1, CIMIP2B, EIF2S3B, CHRNG, RHAG, ADAM18, GPR149, PMFBP1, FIBIN, ULBP1, PODN, TRHR, TRPV5, FAM131C, NEU1,
MPL, ARL6IP1, MUC22, LYVE1, GATA4, ZEB2, MIOX, RFPL2, CCR6, TNFRSF13B, ABI3BP, TSHZ1, RASD2, GC, KIAA1755, PDCD1, PRAME, FAM186A, TMPRSS15, CCNI2, HHEX, CHAT, VTI1B, PLEKHN1, IDI2,
CCNG2, PDLIM2, ICAM5, G6PC1, SIM1, FAM90A1, KASH5, CBLIF, FOXA2, IRX4, BAG6, C5AR1, SLC67A1, SPATA4, DMWD, C7orf57, OSR1, TBX15, VCX3A, LOC124906892, CYP2D6, HBZ, SLC35A4, ANKRD34A, PLVAP,
PLEKHF2, KHDC3L, CLDN9, MAB21L1, FUS, POLR2F, WNT7B, POLD4, ARL13A, RPL37, GUCY1A1, CSNK2A2IP, GFRAL, HOOK3, AGBL4, ADRA1B, SLAMF1, GRXCR1, PRPF8, RASA4B, ANKRD61, PRSS50, REN, LDLRAD2, TMEM276,
FBXO40, CD80, DLX4, SV2C, LIPK, KLHL41, RASGRP4, C1GALT1C1L, INO80E, SMCO2, C3orf22, GCSAML, P2RX6, PRB4, PATE1, INSL6, RRS1, LMAN1L, BTBD16, PIK3R3, CHRNB3, TAF12, DSC1, KRT19, PDCD1LG2,
DAW1, SUPT4H1, PAX2, CLDN16, SPATS1, HSPD1, MEFV, SDS, CLEC18C, HTR4, MACF1, TCP11X2, AADACL4, ZNF408, CD200R1, IRAG2, SLC35D3, SVOP, TXNDC8, POF1B, CLEC4D, ATG9B, MZB1, DEFB123, BMP3,
ATG2B, OBSL1, TPRX1, RSPH4A, TEP1, KCNA7, FOXS1, PRELP, DMPK, EFCAB11, GNLY, USP18, KLHL24, ATP5MGL, ZC3H11D, SLC36A2, NOP56, RAB11B, H2BC3, GTSF1, SMS, MRPL38, NKRF, SPAG8, TMEM121,
GOLGA6L4, FITM1, KLF4, H2AX, LHX3, RETSAT, PLOD2, CLXN, UBE2D1, MYO5C, ITIH4, PABIR1, GOLGA8K, REXO4, PTGFR, TAF4B, NOD2, CMPK2, OASL, CT55, UMOD, CCN3, KCNN4, MT1M, CPB1,
C14orf180, AVP, SIPA1L3, GSTT2B, TMEM40, ABHD15, TMEM217, IGF2BP2, ZFP57, CENATAC, SLC30A4, TMPRSS11A, CLEC4G, VSTM1, VWC2L, ADIRF, CHL1, VWA1, RIMKLB, GABARAP, MAP4K4, ISM2, KCNS1, OR6A2, OXT,
POLE4, GPR22, HYAL1

Silenced gene: TAF15
